Organism: Mus musculus (genes given as human orthologs)
Source: ChEA3 benchmark signatures
Content: genes that go up after a single transcription factor is knocked out, knocked down or overexpressed (GEO study)

Genes (240):
GNAS, H3-3B, DCTN1, DBN1, UBALD2, SELENOW, SLC25A4, ATP6V1G1, NDUFC1, PPP1R17, SOX11, UCHL1, PRDX2, MAGED1, DDB1, TSPYL4, ITM2B, SH3BGRL3, ANAPC5, STMN3, CFL1, NREP, NDUFA1, FABP5, TAMALIN,
PITX2, TMA7, ENC1, PHLDB2, TTC3, MARCKSL1, H3-3A, ADSS1, KIF5C, BEX3, ATP6V0E1, PEG3, WDR6, HES6, NEUROG3, CYTH2, INA, CHGB, YWHAB, GABARAP, EEF2, RBMXL1, PPP1R14A, CDIPT, TMEM41A,
ATP5MC3, RPL38, TAGLN3, GRINA, RPL37A, MYO1B, RPS14, ID1, SERPINH1, RPS28, STMN1, PIGQ, TAX1BP3, H2AZ2, NDN, CALM2, NHLH2, BAX, UBA52, ATP6V0C, CADM1, PPP2R1A, NEFL, RPS29, ACTG1,
B2M, GLYR1, ISL1, BEX2, BASP1, FSCN1, PSMC5, DLL3, PSMB1, LY6E, WBP1, SERPING1, HSBP1, SCT, COXFA4, CLK1, PRMT8, TBCA, ACTB, MAP1LC3B, ARPC1A, GAP43, PMP22, CPE, TSPAN3,
PAIP2, GRAMD1A, COTL1, TUBB3, TMSB10, PDIA3, PFDN6, RABAC1, BHLHE22, HNRNPH1, LXN, MTCH1, PCBP4, SERINC1, MFNG, ABRACL, NPR2, VBP1, APP, MARCKS, EIF3K, LAPTM4A, RPS15, CDKN1C, COX4I1,
RPS4XP3, RPL36A, RPL18A, DUSP4, COL4A1, INTS6, PPDPF, UQCRH, KLC1, NEDD4, GDI1, TPT1, SPTAN1, RGS4, DLL1, RPS3, FAU, PPP1R14B, CRMP1, RAMAC, NPC2, JKAMP, PRPSAP1, TSC22D1, GAL,
ATP5PD, RPLP2, MALAT1, RPL23A, COL3A1, PPIB, RTN1, COL4A2, DPYSL3, CD24, IGFBP5, DCTN3, HACD3, C12orf57, CKB, H1-0, SARAF, RPL32, RACK1, PRMT2, SCG3, COX6A1, CRABP1, PLIN2, VIM,
COX6B1, MAGED2, UQCRB, TUBB2B, IDH3G, NEUROD1, TMSB4X, CTSL, RPL24, SOX4, NDUFV3, IGF2, MYL6, DDAH2, RAB7A, DYNC1I2, DDX17, PDE2A, CCNL1, ARPC3, MLLT11, MFAP4, DYNLRB1, TPPP3, IGFBP4,
TECR, ATXN7L3B, COX7A2L, F2R, RPL13A, MYL7, JPT1, ROMO1, PAFAH1B3, NDUFB11, PTMA, MDH2, CNN3, GNG3, DYNLL1, HEY1, DNAJC7, DPYSL2, SELENOK, COX5B, STMN2, RPS7, MACROH2A1, SBK1, GADD45A,
ATP6AP2, AKR1A1, RASL11B, ATP5F1A, TPM4, SRSF5, MDK, SPSB4, TBCB, SNRPG, EEF1A1, KDM1A, RPL23, RPS19, PIGP

Experiment: NEUROG3 OE MOUSE GSE3653 CREEDSID GENE 1664 UP
